Set: CRCGN015_MCF10A.TP53.M_24H:G08
Species: Homo sapiens
Database: Harmonizome dataset Carcinogenome Chemical Perturbation Carcinogenicity Signatures
Description: 2-chloroacetophenone 33.99 um perturbation at 24 h in MCF10A.TP53.M (Carcinogenome)
Set type: small molecule perturbation
Association: gene-small molecule perturbation associations by differential expression of gene following small molecule perturbation
Measurement: gene expression by L1000 assay

Increased expression (42):
SLC37A4 KCTD5 CCNA1 ST6GALNAC2 CIAO3 CLNS1A SIRT3 RIC8A PHKA1 S1PR4 AAMDC PKN1 FZD1 PSMD13 SPRR1B NARS2 COQ8A DEAF1 HOXB9 DECR2 LMF1 SMAGP CERK SATB1 RSF1
HRAS MXD1 CD151 TMEM80 CPNE7 CDK5RAP2 SPRR1A CLCN5 BICD2 TRAPPC4 KBTBD11 COMP ALG8 ELSPBP1 DEF6 SPRR2B LGALS7B

Decreased expression (35):
ISOC1, TM9SF3, PCCB, DSG2, HOXA5, PLA2G2A, GRWD1, MTERF3, PPIC, SNX7, CD320, RAMP3, PRSS23, ELF4, SCARA3, TOPBP1, PCDH17, CRYBG3, RPA3, ABI3BP, GFRA1, CEP70, ZNF134, CCL11, BAG1,
ZNF26, TRIM36, GPRC5C, SDF4, ZNF667, IFI27, CMTR1, TGFBR3, PCDHA9, NKAIN1
